# Amisulpride

Organism: Homo sapiens
Source: Enrichr library LINCS L1000 Chem Pert Consensus Sigs
Set type: genes differentially expressed after treatment with a drug or compound
Resource: https://maayanlab.cloud/sigcom-lincs/#/Download

Up-regulated or higher (249):
ACD, ACTN1, ADGRG6, ALDH5A1, ANP32B, APOH, AREG, ARID5B, ARL6IP1, ASCC3, ASPM, ATAD2, ATP10B, ATP8B1, ATR, AURKA, AURKB, AZGP1, BCHE, BCLAF1, BIRC5, BRCA1, BUB1, C1QBP, CAV1,
CBFB, CCDC86, CCNA2, CCNB1, CCNB2, CCND1, CCND3, CCNE2, CCNF, CD19, CDC20, CDC25A, CDC45, CDC7, CDCA3, CDCA8, CDK2, CDKN3, CENPE, CENPF, CENPT, CENPU, CHAC1, CHMP6, CLEC11A,
CLTB, CPB2, CRHBP, CTPS1, CYTL1, DCLRE1C, DCT, DDX21, DDX39A, DDX3Y, DENR, DEPDC1, DGKA, DHFR, DKK1, DLGAP5, DPY19L1, DTL, DUSP1, DUSP6, EBNA1BP2, EEF1A2, EGR1, EIF1AY, EIF4A1,
EIF5A, EIF5B, ELOVL2, EPB41L4B, EREG, EXOSC9, EZH2, FAM216A, FANCI, FGFBP1, FKBP11, FOS, FUS, FXYD5, GC, GINS1, GINS2, GOLGA8A, GTSE1, HAL, HEATR1, HJURP, HMGB2, HMMR, HNRNPA2B1,
HNRNPA3, HNRNPAB, HNRNPD, HNRNPH1, HNRNPM, HSD17B2, IGF1R, INHBE, JMJD6, JPT1, JUN, KDM5D, KIF11, KIF14, KIF20A, KIF23, KIFC1, KPNA2, KRT13, LAMB1, LSM6, MAD2L1, MAT2A, MCM2, MCM3,
MCM4, MCM5, MET, MIS18A, MKI67, MLANA, MOK, MPZL2, MRPL12, MRPS12, MTCL1, MYBL1, MYH10, NAT10, NCAPG, NDC80, NDE1, NDN, NET1, NETO2, NHP2, NOP16, NR2F6, NSG1, NUP88,
NUP93, OGFOD1, PAF1, PBK, PCDH8, PCLAF, PEG10, PFAS, PHKG2, PHLDA1, PHLDA2, PIMREG, PLAU, PLK1, POU2AF1, PRC1, PRKD3, PRKDC, PRPF4, PSAT1, PSG5, PSRC1, PTGER3, PTPN13, PTTG1,
PXDN, RABEP2, RACGAP1, RAD54B, RASA1, RBM26, RELN, RIOX2, RPP40, RPS4Y1, RRM1, RRM2, S100A2, SARS2, SCUBE2, SDC1, SDF2L1, SEMA3C, SF3B3, SFPQ, SHCBP1, SIGMAR1, SLC38A1, SLC38A2, SMARCA1,
SMC4, SMURF2, SNRNP70, SNRPF, SPC25, SPDL1, SPINK5, SPRR3, SPTAN1, SRM, SRSF6, SRSF7, STK10, STK32B, STK39, STMN1, TACC3, TCN1, THBS1, TIMM9, TIPARP, TIPIN, TMPO, TMSB15A, TOP2A,
TOPBP1, TPX2, TRA2B, TRAM2, TRIP13, TROAP, TSC22D2, TSPO, TSPYL5, TSR1, TUBG1, TUBGCP3, TWIST1, TXNIP, TYMS, UBE2C, UBE2S, USP1, USP9Y, VSNL1, ZNF512B, ZWILCH, ZWINT, ZYX

Down-regulated or lower (248):
ABCG2, DCLK1, RAB9A, CSGALNACT1, VWA5A, ZDHHC11, LMBRD1, CD14, PLAAT4, AKR1C3, PKIG, CCNB1IP1, PLBD1, ARL4C, ENTPD1, NCF2, TPSAB1, MGAM, SLC30A1, SESN1, GUCY1B1, CLU, CLC, EFNB2, LGALS3,
THBD, ID4, STK26, GLRX, GALC, SFRP4, PERP, PGGHG, CBLB, RRAGD, SQLE, CLIC5, SERINC5, PSAP, ALOX5AP, ADAMTS1, MAP7, PMP22, MNDA, CYBRD1, TPP1, VAMP7, FAM117A, HMGCS1, SOX9,
TNFSF10, SCD, SPON1, CETN2, MAFB, IDI1, TXNRD1, PHYH, ME1, ACKR3, FADS2, IFI30, RGS2, MYO6, GASK1B, PRG2, S100A14, MEIS2, NUPR1, TPSB2, CD74, TPD52L1, MLLT11, FZD5, PITPNC1,
LTF, FCER1G, GPR183, CRISPLD2, SAT1, PTPRE, CYP1B1, PGD, CD36, GEM, KLHL24, SERPINA1, PLA2G2A, SYBU, JAG1, TLE1, SLC39A8, STX3, TBX2, TBC1D8, CCR1, CD86, CA12, EMC3, LY96,
PRUNE2, TENT5A, PLAAT3, TSC22D1, DRAM1, RIT1, SOD2, ARPP19, AKR1C1, CEBPD, ASAH1, NQO2, PLPP3, SC5D, EPHX1, MAOA, IDH1, CLEC2B, FGFR3, OPTN, GRIA2, ARL6IP5, ABCA8, NHERF1, DPP4,
INSIG1, SCG2, ARHGAP12, LGALS2, NEU1, SDCBP, GLUL, SQSTM1, CRIP1, PSMB9, ABHD4, C1QA, LCP1, CHI3L1, TM4SF1, CYBB, WBP2, SLC7A11, CST3, FCGR2C, GOLT1B, VEGFA, SH3BP5, CPB1, ADM,
SPRED2, TSPAN7, BHLHE40, PIR, TYROBP, TKT, SCGB1D2, AKR1C2, GPX3, STK38L, FTH1, DUSP5, MSMO1, OSMR, HBP1, RARRES1, VCAM1, S100A9, HS1BP3, DEPP1, GPNMB, NXT2, CD163, AGT, SCGB2A1,
BBOX1, MGP, FUCA1, TMEM135, GCLM, CD55, FGL2, DYRK3, G6PD, KRT15, UBE2L6, STC1, BLVRB, GNPDA1, CDKN1A, ENO2, C5AR1, TNFAIP6, PLIN2, HBB, HTATIP2, LPAR6, NOTCH3, VGLL4, NFIL3,
S100A8, CD9, POR, EMX2, DRC9, SCPEP1, SORBS2, SERPINI1, CREG1, HDAC9, GCLC, NAMPT, DNAJB9, GNS, NPC2, HSPA6, SLC7A7, PLAT, MTMR11, NTRK2, GAB2, SCARB2, TMOD1, CLEC3B, VPS28,
SLC1A1, PLCB1, ARHGEF3, NDRG1, SPARCL1, NQO1, POLR1D, GULP1, KYNU, CSTA, RRAGC, SLC46A3, TNFAIP3, MGST3, BMP2, GATA6, GPC4, DSTN, DUSP4, ALDH3A2, MXI1, HMOX1, NPC1
